Irinotecan (hydrochloride)_NCI-H661
Homo sapiens, Harmonizome dataset Tahoe Therapeutics Tahoe 100M Perturbation Atlas

Irinotecan (hydrochloride) perturbation in NCI-H661 cell line (Tahoe Therapeutics)

Set type: drug perturbation
Association: gene-drug perturbation associations by differential expression of gene following drug perturbation
Measurement: gene expression by RNA-seq

Increased expression (100):
HSPD1, NTM, HSP90AB1, TMSB4X, H1-4, GARS1, EEF1A1, NFIA, RPS12, CDH10, NPM1, ERBB4, THBS1, TOX, DNAJC5, NACA, MYH9, GULP1, PUM1, PARD3B, ROBO1, FIGN, SPTBN1, ACTN4, POU3F2,
RPL4, ACSL3, TCEA1, MKI67, BZW1, XPO1, POLR2B, ANXA5, ADGRV1, HNRNPA2B1, MYO10, EIF3A, PHF21A, MAP4K4, ZEB2, HNRNPA1, NUCKS1, EIF4H, MYL6, SERBP1, OGA, SUPT5H, FUS, H1-2, ADAM9,
MEF2C, LRRC4C, PRKDC, HSPA8, THOC2, HNRNPM, RBM20, HSPA9, NONO, RPL11, USP9X, PCDH7, ANXA1, RPL37, ATP5F1E, PDGFC, TPM3, PABPN1, CALR, HNRNPA3, RERE, EXT1, CAPZB, FOXP2, ZFR,
WSB1, WDR70, CCN2, IMMP2L, KPNB1, UGGT1, MACF1, HNRNPU, ST13, CELF2, RPL3, GOLPH3, XRCC6, NFE2L1, BNC2, RPS3, ILRUN, RPL26, POFUT1, ADAR, OGT, SATB2, ANP32B, ZNF516, RPLP2

Decreased expression (100):
HSPA5, SPAG9, PHIP, VIM, NFKBIA, MAP4, ANKRD33B, SEMA3C, FBXO11, ADGRL2, ZC3HAV1, GAPDH, CDH6, SYT1, CITED2, PPP1R12A, HDAC9, PDIA3, TMSB10, BACH2, RYBP, LATS2, RAD21, MRPS30, RAB7A,
HSPB1, HS3ST5, ISG15, SMURF2, B2M, SBNO1, GPC3, LRRN3, SEC31A, GNAS, ARIH1, SCAF11, ZSWIM6, SRP54, CADM2, GALNTL6, PLPP1, FN1, LDHA, WWC2, TSC22D2, RFPL4B, ARHGAP15, HMGA2, HMGB1,
COL1A2, TMEM123, ARID2, ANLN, RPL35A, ZFP36L1, N4BP2L2, DNAH14, ARHGAP21, RABGEF1, ROBO2, LTN1, LYST, ZNF385D, CDC73, CDC50A, CTNNA2, COG5, PALS1, TSPAN12, RAB10, NRG1, AHI1, G2E3, CNOT1,
TTC3, POTEF, POLR2A, ABL2, NFE2L2, FGF13, UBXN7, MYL12B, PNISR, MLEC, GNB1, ACBD3, NOP58, FAM177A1, PRR16, RNF13, TAX1BP1, IRF2BP2, PAPOLA, PFN1, FAM168A, IRAK1BP1, KDM3A, AK1, FST
